Organism: Mus musculus
Source: Enrichr library SysMyo Muscle Gene Sets
Set type: genes differentially expressed in disease samples or models against controls
Resource: http://sys-myo.rhcloud.com/

Down-regulated or lower (151):
2310043L19Rik, 2310043M15Rik, 2810408I11Rik, 4930565N06Rik, 4933438A12Rik, A930018P22Rik, Abhd17b, Actn2, Adgrg6, Adrb2, Afap1l2, AI413582, Alox5ap, Anln, Apcdd1, Arl6ip1, Asah2, Atp10a, B3galnt1, Ca5b, Cadm1, Cadm4, Calcrl, Camkmt, Casp12,
Casp4, Cav1, Ccdc112, Ccdc122, Cd302, Cd53, Cebpd, Cenpk, Cenpp, Cept1, Ces2g, Ch25h, Cklf, Cntln, Cp, Cxcl13, Cxcr2, Dcn, Diaph3, Dock11, Dram2, Dync1i1, Dync2li1, Efcab11, Enpp3,
Ermp1, Etfbkmt, Fam241a, Fap, Fcgrt, Frmpd1, Fst, Fundc2, Gadd45a, Galnt6, Garin3, Gbp2b, Gbp7, GM15440, Gm17455, Gm1976, Gm527, H1f2, Herpud1, Hey1, Hjv, Hpcal1, Ift25, Igdcc4, Ikbip,
Il33, Itgb2, Khdrbs3, Klf9, Klhl5, Knl1, Knstrn, Kntc1, Loxl2, Lrch1, Ly6a, Map1lc3a, Mctp2, Mdfic, Medag, Mettl23, Mettl27, Mmp19, Morrbid, Pfn2, Ms4a8a, Myoz2, Ncapg, Nek2, Nr2f1,
Osmr, Pdp1, Pdpn, Phlpp1, Pi4k2b, Pip4k2a, Plin2, Plk4, Plscr4, Ccn3, Pmaip1, Prdm8, Prkar2b, Prss40, Ptgr1, Rab40b, Ralgps2, Reep1, Rgmb, Ropn1l, Sdc2, Sema3e, Serping1, Sgo1, Slc16a2,
Slc50a1, Smim22, Sparcl1, Stamos, Stap2, Sting1, Synpo, Tceal1, Tecrl, Thbd, Tifa, Tmem140, Tmem45a, Tnfsf9, Tpp1, Trdn, Tshz1, Tshz3, Ttk, Tusc1, Txnip, Vsir, Vwa5a, Zfas1, Zfp217,
Zfp536

Gene list: MGS1056 Murine C2C12 myotube 48h diff v 0h diff GSE11415
Study: GSE11415
